Organism: Homo sapiens
Source: Enrichr library LINCS L1000 Chem Pert
Set type: genes differentially expressed after treatment with a drug or compound
Resource: https://clue.io/

Up-regulated or higher (94):
- CITED2 (Cbp/p300 interacting transactivator with ED-rich tail 2)
- MS4A3 (membrane spanning 4-domains A3)
- C14orf132 (chromosome 14 open reading frame 132)
- ANKRD36B (ankyrin repeat domain 36B)
- GRN (granulin precursor)
- IDS (iduronate 2-sulfatase)
- LINC00342 (long independently transcribed non-coding RNA 342)
- GOLGA8A (golgin A8 family member A)
- NHERF1 (NHERF family PDZ scaffold protein 1)
- CDK19 (cyclin dependent kinase 19)
- TFF1 (trefoil factor 1)
- ORAI3 (ORAI calcium release-activated calcium modulator 3)
- AZU1 (azurocidin 1)
- HBP1 (HMG-box transcription factor 1)
- ANKRD10 (ankyrin repeat domain 10)
- RGS1 (regulator of G protein signaling 1)
- PHYH (phytanoyl-CoA 2-hydroxylase)
- SULT1A1 (sulfotransferase family 1A member 1)
- FOXN3 (forkhead box N3)
- GRAMD2B (GRAM domain containing 2B)
- CAMK2N1 (calcium/calmodulin dependent protein kinase II inhibitor 1)
- CCNG2 (cyclin G2)
- DUSP10 (dual specificity phosphatase 10)
- YPEL5 (yippee like 5)
- FOXO4 (forkhead box O4)
- DNAJC12 (DnaJ heat shock protein family (Hsp40) member C12)
- CCPG1 (cell cycle progression 1)
- PLPP2 (phospholipid phosphatase 2)
- LCN2 (lipocalin 2)
- RETREG1 (reticulophagy regulator 1)
- ATP9A (ATPase phospholipid transporting 9A)
- TPP1 (tripeptidyl peptidase 1)
- SOX4 (SRY-box transcription factor 4)
- MLPH (melanophilin)
- LOX (lysyl oxidase)
- WIPI1 (WD repeat domain, phosphoinositide interacting 1)
- VAT1 (vesicle amine transport 1)
- PPP1R3C (protein phosphatase 1 regulatory subunit 3C)
- NEU1 (neuraminidase 1)
- MEIS1 (Meis homeobox 1)
- SFXN3 (sideroflexin 3)
- CHI3L1 (chitinase 3 like 1)
- ZDHHC11 (zDHHC palmitoyltransferase 11)
- DYNLRB1 (dynein light chain roadblock-type 1)
- HOXA5 (homeobox A5)
- MINDY1 (MINDY lysine 48 deubiquitinase 1)
- CEP350 (centrosomal protein 350)
- IRS2 (insulin receptor substrate 2)
- SQSTM1 (sequestosome 1)
- EGFL6 (EGF like domain multiple 6)
- MVP (major vault protein)
- NUPR1 (nuclear protein 1, transcriptional regulator)
- PROM1 (prominin 1)
- DAB2 (DAB adaptor protein 2)
- AGR2 (anterior gradient 2, protein disulphide isomerase family member)
- ALDOC (aldolase, fructose-bisphosphate C)
- SNHG32 (small nucleolar RNA host gene 32)
- CST3 (cystatin C)
- SERF2 (small EDRK-rich factor 2)
- RAP1GAP (RAP1 GTPase activating protein)
- CALCOCO1 (calcium binding and coiled-coil domain 1)
- PILRB (paired immunoglobin like type 2 receptor beta)
- TNFSF10 (TNF superfamily member 10)
- SGK1 (serum/glucocorticoid regulated kinase 1)
- FCGBP (Fc gamma binding protein)
- EDN1 (endothelin 1)
- HLA-E (major histocompatibility complex, class I, E)
- PDZK1IP1 (PDZK1 interacting protein 1)
- ETV1 (ETS variant transcription factor 1)
- TUBA1A (tubulin alpha 1a)
- MXI1 (MAX interactor 1, dimerization protein)
- CAPG (capping actin protein, gelsolin like)
- ERBB3 (erb-b2 receptor tyrosine kinase 3)
- TM7SF2 (transmembrane 7 superfamily member 2)
- CTSA (cathepsin A)
- GREM1 (gremlin 1, DAN family BMP antagonist)
- NPC2 (NPC intracellular cholesterol transporter 2)
- MTMR11 (myotubularin related protein 11)
- CPD (carboxypeptidase D)
- WFDC2 (WAP four-disulfide core domain 2)
- TRIM2 (tripartite motif containing 2)
- OBSL1 (obscurin like cytoskeletal adaptor 1)
- SCAND1 (SCAN domain containing 1)
- KLHL24 (kelch like family member 24)
- TTC3 (tetratricopeptide repeat domain 3)
- SPATA20 (spermatogenesis associated 20)
- CD55 (CD55 molecule (Cromer blood group))
- BHLHE41 (basic helix-loop-helix family member e41)
- ENO2 (enolase 2)
- TST (thiosulfate sulfurtransferase)
- MOAP1 (modulator of apoptosis 1)
- CST1 (cystatin SN)
- CFB (complement factor B)
- BAZ2B (bromodomain adjacent to zinc finger domain 2B)

Down-regulated or lower (106):
ABCE1, AKR1B10, ALDH1A3, ARPP19, ATAD2, BIRC5, BOP1, BUB1, C1QBP, C7, CAV1, CCDC86, CCL19, CCNA2, CCNF, CD320, CD79A, CDC20, CDC6, CDK1, CDKN3, CENPU, CHEK2, CKS1B, CKS2,
COL1A2, CSE1L, CTNNAL1, DNAJC9, DTL, EIF5A, ENPP2, EREG, EZH2, FABP5, FEN1, FGFBP1, FOSL1, FSCN1, GINS2, GPR171, GRPEL1, GRWD1, HMGB2, HMMR, HPRT1, HSPD1, HSPH1, IL13RA2, JPT1,
KPNA2, LIG1, MAD2L1, MAK16, MCM10, MCM2, MCM3, MCM4, MCM5, MCM6, MELK, MRTO4, NME1, NOC3L, NOLC1, NUP88, ODC1, PAICS, PBK, PCNA, PDLIM1, PNO1, POLE2, PRC1, PRMT1,
PSMA2, RAN, RCC1, RDX, RFC2, RFC3, RPA1, RRM1, RRP7A, SERHL2, SLBP, SMC4, SRM, SSRP1, SUV39H1, TACC3, TCL1A, TFRC, TMX2, TOP2A, TPX2, TRIP13, TUSC3, TYMS, UBE2C,
UBE2S, UCHL3, UPP1, XPO7, YKT6, ZWINT

Gene list: LJP007 HT29 24H-HG-14-10-04-3.33
